Gene list: BRD-K19220233_JNK-9L_MDAMB231_24_h_1.11_um
Species: Homo sapiens
Database: Harmonizome dataset LINCS L1000 CMAP Signatures of Differentially Expressed Genes for Small Molecules
Set type: small molecule perturbation
Association: gene-small molecule associations by differential expression of gene following small molecule perturbation
Measurement: gene expression by L1000 assay

Increased expression (65):
1060P11.3, A2M, ADAT1, AKR7A3, BRD4, CD52, CDH1, CES2, CHERP, CLDN10, CREB1, CXCL14, CXCL8, DNTTIP2, ETS2, FTH1, G6PD, GCLC, GCLM, GNPDA1, GTF2B, GUCY1A1, H3C10, HCAR3, HLA-DQA1,
HMOX1, HOMER3, HOPX, HSPA6, HSPB8, IER5, IL1B, IL1R1, IL1RN, IL6R, LYN, MAGEA3, MAGEA6, MARCHF6, MCTP1, MIEF1, MSMB, MXRA5, NMU, NQO1, PDE2A, PELI1, PIR, PMAIP1, PPIF,
RGCC, RIT1, RNASE1, SH3BP5, SLC7A11, SLC7A8, SNN, SQSTM1, STAB1, TBX3, TUBB2A, VWF, WT1, XIST, ZBED4

Decreased expression (72):
ERBB2, ETV1, PWP1, ZIC1, CARHSP1, GLRX, NEK7, BMERB1, MMP9, GALE, STOM, CSGALNACT1, ADRB2, APOD, BNIP3L, HOXC6, CEACAM6, PDLIM5, KCNN4, ADAM10, HOXB7, RHOBTB3, MX1, RBBP4, GSTA4,
TSPYL5, FUT8, CEACAM5, PSMG1, ATF1, ANP32E, INA, GMDS, DPYSL2, CCND2, BBX, CASC3, AMIGO2, UAP1, USP7, CEACAM1, IARS1, HIGD1A, TRIM22, SLC26A2, ZBTB38, INTS3, PPA2, EPHB2, CAST,
PLBD1, LTF, ARHGEF12, PCNA, G3BP1, GYG1, SLC5A6, REXO2, STC1, TMEM50A, PLCB4, MCM3, KIF20A, ITGA6, MYO6, OAS2, ANK3, RCAN1, INPP4B, SYT1, TCN1, MMUT
